# Perturb_10650_KO_KDSR_SRP308393

Organism: Homo sapiens
Source: Harmonizome dataset PerturbAtlas Signatures of Differentially Expressed Genes for Gene Perturbations
Set type: gene perturbation
Association: gene-gene perturbation associations by differential expression of gene A following perturbation of gene B
Measurement: gene expression by RNA-seq

KO perturbation targeting KDSR in Leukemia cell line MV4-11 cell line (Study accession: SRP308393) (PerturbAtlas)

Increased expression (38):
- VIM (vimentin)
- KMO (kynurenine 3-monooxygenase)
- SEMA6B (semaphorin 6B)
- LSP1 (lymphocyte specific protein 1)
- SRGN (serglycin)
- CHI3L1 (chitinase 3 like 1)
- LMNA (lamin A/C)
- NCF1 (neutrophil cytosolic factor 1)
- RUNX3 (RUNX family transcription factor 3)
- FTH1 (ferritin heavy chain 1)
- ZNF740 (zinc finger protein 740)
- IL4I1 (interleukin 4 induced 1)
- CD44 (CD44 molecule (IN blood group))
- PRR33 (proline rich 33)
- NFATC1 (nuclear factor of activated T cells 1)
- BARX1 (BARX homeobox 1)
- S100A10 (S100 calcium binding protein A10)
- PFKP (phosphofructokinase, platelet)
- MYBPH (myosin binding protein H)
- CES1 (carboxylesterase 1)
- TLDC2 (TBC/LysM-associated domain containing 2)
- ITGB7 (integrin subunit beta 7)
- PLEC (plectin)
- GPX1 (glutathione peroxidase 1)
- QSOX1 (quiescin sulfhydryl oxidase 1)
- CD276 (CD276 molecule)
- NOTCH1 (notch receptor 1)
- AFDN (afadin, adherens junction formation factor)
- ADGRE5 (adhesion G protein-coupled receptor E5)
- FLNA (filamin A)
- ARHGAP26 (Rho GTPase activating protein 26)
- THBD (thrombomodulin)
- PTP4A3 (protein tyrosine phosphatase 4A3)
- PTPN6 (protein tyrosine phosphatase non-receptor type 6)
- CD74 (CD74 molecule)
- CIMAP1B (ciliary microtubule associated protein 1B)
- FADS3 (fatty acid desaturase 3)
- LRPAP1 (LDL receptor related protein associated protein 1)

Decreased expression (8):
- RAPSN (receptor associated protein of the synapse)
- SREBF1 (sterol regulatory element binding transcription factor 1)
- DNAH11 (dynein axonemal heavy chain 11)
- WT1 (WT1 transcription factor)
- ASH2L (ASH2 like, histone lysine methyltransferase complex subunit)
- TTN (titin)
- FASN (fatty acid synthase)
- GLUL (glutamate-ammonia ligase)
